# Fenspiride

Organism: Homo sapiens
Source: Enrichr library LINCS L1000 Chem Pert Consensus Sigs
Set type: genes differentially expressed after treatment with a drug or compound
Resource: https://maayanlab.cloud/sigcom-lincs/#/Download

Up-regulated or higher (246):
TSKU RPL36AL RASSF4 HERC5 NUSAP1 MYBPC1 CSRP2 TRAPPC3 P2RY14 E2F2 XAF1 ABHD2 IFI6 PDLIM2 ELOVL4 S100A11 MMP7 DGKZ MICAL2 LYPD1 G0S2 VPS41 ANO1 APOBEC3G ITGA4
CDK5RAP3 OXTR PTP4A3 NACC2 HLF ZNF562 SELPLG ATP2A3 MAGEA3 SERPINA1 GUCY1A1 TMEM176B ASAH1 CD1E RPS4Y1 GTPBP8 PAQR3 ODAM STK39 HELLS F2R ANKRD10 IFI27 ZNF160 HEY1
LACTB2 PSMB9 DNM1 NOS3 GAS7 PDLIM3 KRT18 FLI1 EFNB2 MRPS2 ENTPD6 CLEC4A CEMIP2 TNIP1 EGFL6 KRT5 C5AR1 RAP2B CDKN2A ADAM19 BAD PSMB4 PNISR KLF2 NRIP1
ZNF721 KLK3 PLA1A CLEC7A YWHAZ HACD2 ITM2A NLGN1 SSPN MSX1 F12 PAEP TRIB2 KRAS CCR2 NOTCH2NLA GLUL CAMK1 REXO2 SPINT1 IFNAR2 BEX1 HS3ST3A1 HSPB8 TIMM22
PTN TAGLN2 NCKAP1 MDK SIRT3 MRPS15 CAPRIN2 TM7SF3 MRPS16 PRDX4 HSD17B2 SLC6A8 KLK2 ARF4 RUNX1T1 FGL2 TYRP1 ETNK1 DCPS TAX1BP3 TES NES SPON2 GUK1 POSTN
CCDC102B REEP1 LPIN2 AZGP1 NAMPT NUP62 TOMM34 URI1 PLXDC1 SH3GLB2 FNBP1 CDH2 GSTT1 OAT MIA VCAN TBPL1 MMP12 SCML1 HMG20B S100A2 TNFAIP2 GIMAP6 RBPMS HEXB
DLG5 COL3A1 CCT6A KDM5D LEF1 ATP8B1 TLR4 GAS2 BBX NR2F6 CD7 NFKBIB RMDN1 EIF1AY KLHDC2 GLS S100A10 CSF2RB DDX3Y HNRNPA2B1 SULT1C2 TWIST1 PLSCR1 PLK2 TMEM176A
UGT2B28 ANXA6 CNDP2 AEBP1 RNASE6 BCL2L1 BATF3 CHST2 ITGAM ATOX1 COL1A2 MXRA5 FGR STK10 ZIC1 PCP4 CD300A OGN MSMB HLA-F PRR11 SYNM CDC25B EPHA3 CCND2
PRKAR1A APOLD1 FAM120A GOLT1B PLEKHO1 SLC25A6 TAF10 DPP4 EIF5A DSP DHRS2 ALDH3B2 MID1 RASGRP1 VIM MAGEA6 PGLS PTGIS PRPS2 PYGB PLBD1 MGST2 PRR5 GPRC5B USP9Y
TBCD CD93 TASP1 COL6A2 DNAJB14 ZBTB20 NPC2 FXYD3 PCNA AP1S2 GGCT COL6A1 KRT14 GPX3 SORD LGALS3 MYBL1 TOX R3HDM4 DKK1 TSPAN8

Down-regulated or lower (246):
ACVR1B, ADCY9, ADH1B, ADIRF, ADM, AFF1, AHNAK2, AKAP11, AKR1C1, AKR1C2, AKR1C3, ALCAM, ALDOC, ANGPTL4, ANKRD12, ANPEP, APLP1, AQP3, ARHGEF2, ARMCX2, ARMCX3, ARNT2, ATP9A, ATXN7L3B, AVPI1,
AZU1, B3GNT2, BASP1, BPI, BTG2, CA2, CALB1, CALR, CAMP, CAV1, CD2AP, CD52, CDC5L, CDKN1A, CDKN1C, CEACAM6, CELSR1, CEMIP, CFD, CHGB, CIAO3, CITED2, CLC, CLDN1, CLEC2B,
COL4A5, COMT, CPA3, CRISP3, CRLF1, CSRP1, CST6, CXCL12, CXCL14, CYB561, DACH1, DBT, DDAH2, DDIT3, DDIT4, DEFA4, DENND1B, DEPTOR, DHRS9, DLD, DNAJB4, DNAJB9, DPP8, DSG2, DST,
DUSP2, ELANE, ELAVL1, ELF1, ELL2, ENPP2, EPHB2, EPX, F3, FABP6, FLNB, FLRT2, FOLR1, FST, FZD5, GGA2, GPR37, GPRC5A, GRB14, GREM1, GRIA2, GRWD1, HBD, HBEGF, HERPUD1,
HOXB6, HSPA2, HSPB1, ID1, IDI1, IGFBP2, IL6ST, IRS2, ITGB6, KCNJ15, KIN, KLHL9, LAMA3, LASP1, LHFPL2, LIMCH1, LIPT1, LMAN2L, LMO3, MAD2L1BP, MALL, MAP7, MID1IP1, MISP, MLH1,
MMP3, MOAP1, MPO, MS4A3, MT1E, MT1F, MT1HL1, MT1M, MTO1, MYC, MYO1D, NAB2, NAT1, NAV3, NDRG1, NDRG2, NEBL, NEFH, NELL2, NFE2L2, NFX1, NMB, NPY1R, NR3C1, NRP1,
NUP85, NVL, ODC1, OLFML2A, OLFML3, OSMR, PC, PCGF2, PDCD4, PDE8A, PFKFB3, PIP4K2B, PLAU, PLK1, POLR1C, PPL, PPP1R16B, PPP1R3C, PRG2, PRKACB, PROCR, PRSS21, PRSS8, PTP4A1, RAB20,
RAB3GAP2, RAD51C, RFTN1, RGCC, RPS6KA2, RSL1D1, RUBCNL, S100A8, S100A9, S100P, SCEL, SCG5, SCUBE2, SCYL2, SEL1L3, SELENBP1, SEMA3C, SEMA4A, SERPING1, SIRPA, SLC1A5, SLC38A1, SLC38A2, SLC39A8, SLC43A3,
SLC7A11, SLPI, SMAD6, SMYD3, SOSTDC1, SREBF1, SRGN, SSBP2, ST13, STEAP3, STMN2, SYT1, SYT17, TCN1, TFPI, TFPI2, TGDS, TGFBR2, TGFBR3, THBS1, TMED5, TMEM243, TMEM47, TNC, TNNT1,
TNS3, TPD52L1, TRIM2, TRIM22, TSPYL5, TUBA4A, TXNDC9, UBAP2, UPK1B, VEGFA, WNT5A, XK, YME1L1, ZBTB1, ZBTB16, ZBTB5, ZFP36L2, ZNF185, ZNF430, ZNF586, ZNF91
